Organism: Homo sapiens
Source: Harmonizome dataset LINCS L1000 CMAP Signatures of Differentially Expressed Genes for Small Molecules
Set type: small molecule perturbation
Association: gene-small molecule associations by differential expression of gene following small molecule perturbation
Measurement: gene expression by L1000 assay

Increased expression (124):
- 1060P11.3
- ACKR3 (atypical chemokine receptor 3)
- ADM (adrenomedullin)
- AK4 (adenylate kinase 4)
- ALDOA (aldolase, fructose-bisphosphate A)
- ALDOC (aldolase, fructose-bisphosphate C)
- ANGPTL4 (angiopoietin like 4)
- ATF3 (activating transcription factor 3)
- ATP1B1 (ATPase Na+/K+ transporting subunit beta 1)
- BHLHE40 (basic helix-loop-helix family member e40)
- BNIP3 (BCL2 interacting protein 3)
- BNIP3L (BCL2 interacting protein 3 like)
- BTG1 (BTG anti-proliferation factor 1)
- CA9 (carbonic anhydrase 9)
- CADM1 (cell adhesion molecule 1)
- CCND2 (cyclin D2)
- CCNG2 (cyclin G2)
- CD24 (CD24 molecule)
- CDKN1A (cyclin dependent kinase inhibitor 1A)
- CEACAM7 (CEA cell adhesion molecule 7)
- COL11A1 (collagen type XI alpha 1 chain)
- COL9A2 (collagen type IX alpha 2 chain)
- COXFA4L2 (cytochrome c oxidase hypoxia associated subunit FA4L2)
- CTH (cystathionine gamma-lyase)
- DARS1 (aspartyl-tRNA synthetase 1)
- DDB2 (damage specific DNA binding protein 2)
- DDIT4 (DNA damage inducible transcript 4)
- DSP (desmoplakin)
- DUSP1 (dual specificity phosphatase 1)
- DUSP4 (dual specificity phosphatase 4)
- EGLN3 (egl-9 family hypoxia inducible factor 3)
- ENO1 (enolase 1)
- ENO2 (enolase 2)
- ERO1A (endoplasmic reticulum oxidoreductase 1 alpha)
- FAM13A (family with sequence similarity 13 member A)
- FAM162A (family with sequence similarity 162 member A)
- FN1 (fibronectin 1)
- G0S2 (G0/G1 switch 2)
- GATA6 (GATA binding protein 6)
- GBE1 (1,4-alpha-glucan branching enzyme 1)
- GCLC (glutamate-cysteine ligase catalytic subunit)
- GDF15 (growth differentiation factor 15)
- GPI (glucose-6-phosphate isomerase)
- GPR137B (G protein-coupled receptor 137B)
- GSN (gelsolin)
- GSTA1 (glutathione S-transferase alpha 1)
- HILPDA (hypoxia inducible lipid droplet associated)
- HLA-B (major histocompatibility complex, class I, B)
- HMOX1 (heme oxygenase 1)
- HSD11B1 (hydroxysteroid 11-beta dehydrogenase 1)
- ID4 (inhibitor of DNA binding 4)
- IFI27 (interferon alpha inducible protein 27)
- IGFBP3 (insulin like growth factor binding protein 3)
- IGFBP5 (insulin like growth factor binding protein 5)
- IGHD (immunoglobulin heavy constant delta)
- INHBA (inhibin subunit beta A)
- INSIG2 (insulin induced gene 2)
- INSR (insulin receptor)
- IRF9 (interferon regulatory factor 9)
- JUN (Jun proto-oncogene, AP-1 transcription factor subunit)
- JUNB (JunB proto-oncogene, AP-1 transcription factor subunit)
- KDM3A (lysine demethylase 3A)
- KDM5B (lysine demethylase 5B)
- KLF6 (KLF transcription factor 6)
- LOX (lysyl oxidase)
- MAN2A1 (mannosidase alpha class 2A member 1)
- MAP1LC3B (microtubule associated protein 1 light chain 3 beta)
- MMP12 (matrix metallopeptidase 12)
- MT1X (metallothionein 1X)
- MXI1 (MAX interactor 1, dimerization protein)
- NDRG1 (N-myc downstream regulated 1)
- NRN1 (neuritin 1)
- OGA (O-GlcNAcase)
- OPN3 (opsin 3)
- OPTN (optineurin)
- P4HA1 (prolyl 4-hydroxylase subunit alpha 1)
- P4HA2 (prolyl 4-hydroxylase subunit alpha 2)
- PCK1 (phosphoenolpyruvate carboxykinase 1)
- PERP (p53 apoptosis effector related to PMP22)
- PFKP (phosphofructokinase, platelet)
- PGK1 (phosphoglycerate kinase 1)
- PGM1 (phosphoglucomutase 1)
- PHGDH (phosphoglycerate dehydrogenase)
- PLIN2 (perilipin 2)
- PLOD2 (procollagen-lysine,2-oxoglutarate 5-dioxygenase 2)
- POLR1D (RNA polymerase I and III subunit D)
- POPDC3 (popeye domain cAMP effector 3)
- PRTN3 (proteinase 3)
- PSAT1 (phosphoserine aminotransferase 1)
- PTPRR (protein tyrosine phosphatase receptor type R)
- RHOB (ras homolog family member B)
- RIOK3 (RIO kinase 3)
- S100P (S100 calcium binding protein P)
- SCARB1 (scavenger receptor class B member 1)
- SCD (stearoyl-CoA desaturase)
- SIK1 (salt inducible kinase 1)
- SLC16A3 (solute carrier family 16 member 3)
- SLC2A1 (solute carrier family 2 member 1)
- SLC2A3 (solute carrier family 2 member 3)
- SLC2A5 (solute carrier family 2 member 5)
- SLC39A14 (solute carrier family 39 member 14)
- SLC6A8 (solute carrier family 6 member 8)
- SLC75A1 (solute carrier family 75 member 1)
- SLC7A11 (solute carrier family 7 member 11)
- SMAD7 (SMAD family member 7)
- SPAG4 (sperm associated antigen 4)
- SST (somatostatin)
- STC1 (stanniocalcin 1)
- TBX3 (T-box transcription factor 3)
- TES (testin LIM domain protein)
- TIMP3 (TIMP metallopeptidase inhibitor 3)
- TMEM45A (transmembrane protein 45A)
- TNS3 (tensin 3)
- TRIO (trio Rho guanine nucleotide exchange factor)
- TSC22D3 (TSC22 domain family member 3)
- TXNIP (thioredoxin interacting protein)
- TXNRD1 (thioredoxin reductase 1)
- VEGFA (vascular endothelial growth factor A)
- VLDLR (very low density lipoprotein receptor)
- XIST (X inactive specific transcript)
- YPEL5 (yippee like 5)
- ZMAT3 (zinc finger matrin-type 3)
- ZNF117 (zinc finger protein 117)
- ZNF91 (zinc finger protein 91)

Decreased expression (131):
ADISSP, ANP32B, ANPEP, ARL6IP1, ARMCX6, ASPM, ATG3, AURKA, BAZ1A, BDH1, BIRC5, BUB1, C7, CASP2, CCNA2, CCNB1, CCNB2, CCNF, CDC20, CDC25A, CDC25B, CDCA3, CDCA8, CDK1, CDKN2C,
CDKN3, CENPA, CENPF, CENPM, CENPN, CEP55, CHI3L1, CKS1B, CKS2, COL3A1, CXCL12, DBF4, DCK, DENND2D, DEPDC1, DLGAP5, ECT2, ELOVL6, EML3, F12, FABP5, FEN1, FOXM1, GABRP, GALNT6,
GAS2L1, GINS2, GTSE1, GUCY1A1, H2AX, H4C3, HJURP, HMGB2, HMMR, IGFBP4, IPO4, IRF8, KIF20A, KIF23, KIF2C, KPNA2, LIG1, LMNB1, LTF, LY6E, MAB21L2, MAD2L1, MAGED1, MCM2, MCUB,
MKI67, MLEC, MRPL12, NBN, NCAPH, NEK2, NETO2, NFIB, NOP56, NPY1R, NUDT1, ODC1, PARP2, PBK, PIMREG, PLAAT3, PLK1, POLE2, POSTN, PPIH, PRC1, PRIM1, PRORP, PSMG1, PTTG1,
RACGAP1, RFC3, RFC5, RNASEH2A, RPA3, SLC25A15, SMC4, SPARC, SPC25, SRSF7, STMN1, SYNM, TACC3, TIMELESS, TM4SF1, TMEM97, TMPO, TNC, TOP2A, TPX2, TRIM14, TRIP13, TROAP, TSPAN4, TTK,
UBE2C, UBE2S, UGCG, XBP1, ZWILCH, ZWINT

Set: BRD-K08307026_-666_MCF7_24.0_h_10.0_um
